Organism: Homo sapiens
Source: Enrichr library LINCS L1000 Chem Pert
Set type: genes differentially expressed after treatment with a drug or compound
Resource: https://clue.io/

Up-regulated or higher (52):
- ABHD5 (abhydrolase domain containing 5, lysophosphatidic acid acyltransferase)
- AGPAT1 (1-acylglycerol-3-phosphate O-acyltransferase 1)
- AKR1C1 (aldo-keto reductase family 1 member C1)
- ALDH1A2 (aldehyde dehydrogenase 1 family member A2)
- ALDH6A1 (aldehyde dehydrogenase 6 family member A1)
- ARFGAP1 (ARF GTPase activating protein 1)
- ARID1A (AT-rich interaction domain 1A)
- BAD (BCL2 associated agonist of cell death)
- BCS1L (BCS1 ubiquinol-cytochrome c reductase complex chaperone)
- BEX4 (brain expressed X-linked 4)
- BLNK (B cell linker)
- BLOC1S1 (biogenesis of lysosomal organelles complex 1 subunit 1)
- BTF3P11 (basic transcription factor 3 pseudogene 11)
- CACYBP (calcyclin binding protein)
- CD27 (CD27 molecule)
- CEP97 (centrosomal protein 97)
- COQ8A (coenzyme Q8A)
- CPEB3 (cytoplasmic polyadenylation element binding protein 3)
- CRB1 (crumbs cell polarity complex component 1)
- DDX19A (DEAD-box helicase 19A)
- DLGAP2 (DLG associated protein 2)
- DNAJC9 (DnaJ heat shock protein family (Hsp40) member C9)
- DSG2 (desmoglein 2)
- EPHB2 (EPH receptor B2)
- EYA2 (EYA transcriptional coactivator and phosphatase 2)
- FUBP1 (far upstream element binding protein 1)
- GPRASP3 (G protein-coupled receptor associated sorting protein family member 3)
- HBS1L (HBS1 like translational GTPase)
- HESX1 (HESX homeobox 1)
- HSPH1 (heat shock protein family H (Hsp110) member 1)
- IGHM (immunoglobulin heavy constant mu)
- JMJD6 (jumonji domain containing 6, arginine demethylase and lysine hydroxylase)
- KLK8 (kallikrein related peptidase 8)
- MEAK7 (MTOR associated protein MEAK7)
- MELK (maternal embryonic leucine zipper kinase)
- MPP3 (MAGUK p55 scaffold protein 3)
- MROH9 (maestro heat like repeat family member 9)
- MYO1F (myosin IF)
- NUSAP1 (nucleolar and spindle associated protein 1)
- OXCT1 (3-oxoacid CoA-transferase 1)
- PIP4K2B (phosphatidylinositol-5-phosphate 4-kinase type 2 beta)
- RPAIN (RPA interacting protein)
- RPN1 (ribophorin I)
- TERF2IP (TERF2 interacting protein)
- TRMT5 (tRNA methyltransferase 5)
- UGDH (UDP-glucose 6-dehydrogenase)
- VIPAS39 (VPS33B interacting protein, apical-basolateral polarity regulator, spe-39 homolog)
- ZNF783 (zinc finger protein 783)
- ZNF79 (zinc finger protein 79)
- ZNHIT2 (zinc finger HIT-type containing 2)
- ZNHIT6 (zinc finger HIT-type containing 6)
- ZSCAN12 (zinc finger and SCAN domain containing 12)

Down-regulated or lower (78):
ABCA4, ACAA2, ACAN, ACOX3, ACSM1, AGL, AKR1B1, ALDH3A1, ALX3, APMAP, APOOL, AQP1, ARHGAP19, ASAP2, ATF1, ATP2B1, ATRX, ATXN10, ATXN2L, BAHCC1, BDH2, BHLHE40, CA4, CDC14B, CEP72,
CHRNG, COPZ1, CREB1, CTAG2, CTSS, CTTN, DHPS, DNAI2, DUSP4, DYRK2, EFNA5, EHMT1, EIF2B3, ENPP1, EPHA3, ESR1, ETS1, FBXO9, FGF5, FLT1, FOXA2, FSD1, GABRR2, GNPAT, GTF3C2,
HDAC6, HLA-DRA, HLF, HNRNPH3, HOMER2, HUS1, KAZALD1, KCNQ1, KLHDC8A, NCK2, NOSIP, NR0B1, NR0B2, PAX8, PGM5, PNMA2, RAP1GAP, REX1BD, RREB1, RUVBL1, SH3BP5, SMNDC1, SOX11, TCP11L1, TCTN1,
TMEM230, WASHC3, YRDC

Gene list: CPC006 MDST8 6H-vx-680-10.0
